Gene set: MYC_Activation - 24 hours_GDS2025_726_mouse_Pancreatic islet beta cells
Species: Mus musculus (genes given as human orthologs)
Database: Harmonizome dataset GEO Signatures of Differentially Expressed Genes for Gene Perturbations
Study: GDS2025
Link: http://www.ncbi.nlm.nih.gov/geo/query/acc.cgi?acc=GDS2025
Set type: gene perturbation
Association: gene-gene associations by differential expression of gene A following perturbation of gene B
Measurement: gene expression by microarray

Increased expression (326):
CIP2A SLC30A9 UBE2T FBXO3 KPNA2 MAD2L1 AMY2A NCOA3 CUZD1 PICK1 TMEM97 CD83 REG1B SMC2 SLC39A8 BTF3 UBE2S CSRP2 MAOA COL4A5 CXCL6 PROCR ST6GALNAC2 SRPK1 ENSA
MAP4K1 RHOQ TRIP6 CLU PDPN IFI30 COLQ GADD45B HSD3B7 NIPSNAP1 PROM1 RACGAP1 EDEM1 KIF4A RNASE1 MRPL9 USP18 CDKN1B ANG S100A5 LRRC8A PPIC NPM1 ACO1 H2AZ1
BHLHE40 RARRES2 CTRB2 TYK2 ARHGDIG ACRBP CSTF2T CCKBR TXNRD1 RHOD DCTN3 IKZF4 LRRC59 PEBP1 LAPTM4A PMFBP1 APCDD1 CCNA2 CCNB1 RSAD2 CKS1B ARF4 UBAC1 S100A3 PHB2
MXI1 CDC6 TMPRSS15 IFITM3 PPP1R15A GET3 NNAT LAPTM5 COPZ1 FTH1 NHP2 P4HA1 PSMB2 IRF5 EIF2S1 PNPLA2 CEBPD RAB12 HFE CHI3L1 CCNF SLPI GRPEL1 TACC3 GATM
KIF2C COPZ2 HP SMARCB1 ACTL6A H2BC10 CARM1 TUBA1A TUBB KLK3 APOH BZW2 SEL1L CDH4 FGFR4 NDUFA9 SEC61G FAM13B RAD21 PNLIPRP1 PRDX4 PML SHMT2 TXN GRIN2D
IFIT2 JPT1 CDCA3 S100A6 COX7A2 PDRG1 CKS2 HCK DCN ZG16 ID2 PACRGL SPOP RPS6KB1 ZDHHC9 CEP89 RANGRF ATP6V1A AURKA OPN1SW PNLIPRP2 ANLN SEM1 CELA2A SYCN
FBXW2 CDK1 TRIM59 MSRB1 C1QA CLPB HINT1 NR1D1 SPTBN2 NUPR1 TOR2A MKI67 TOP2A CCDC80 AHCY AMBRA1 ZFP37 CPNE3 TKT CDK7 SRM CKAP5 MRPS24 DDR2 CELA1
NUSAP1 NT5DC2 MRPL16 BTG2 DMBT1 IKBKB PAM16 PPP1CB RAMP1 SLC4A7 CXCL2 RAE1 CEL LCT MRPL46 OR2S2 KLHL21 ARL2 HOXC9 NDUFA6 REG3G CD72 PTGR1 FIGNL1 SUMO3
RNASEH2C WDR6 FEN1 CYFIP1 GRIK2 DBI PRC1 GSTP1 ABCB8 CSNK1A1 ROPN1L PNRC2 PARD6A PSMD13 ADGRD1 MFAP2 TCF19 ZNF761 PPP2R5D PTGIS SMAD4 ZNF706 EPX TBCA VPS37B
NEK2 ITIH4 LGALS1 AIMP1 NCAPH B4GALNT1 YWHAH LRG1 REG1A RYK IFIT1B OLR1 SNRPD3 HMGB2 ECH1 SEC61B PSMA5 PVALB RETREG1 EMP3 CCL13 CCNB2 CCKAR C3 BIRC5
TSPAN4 BUB1 LGALS3 PRSS2 KLF3 ATP5PO PAFAH1B3 KIF20A RAD9A MAP1LC3A PDIA3 LILRB4 DPPA5 SMC4 MYH1 CDCA5 ARL6IP1 LSM4 RAB9A CTSV TUBA1C CPSF2 C1QB CDC20 MAP3K12
AOAH STMN1 FUT7 PAH CYB5R1 KRT8 PRSS1 TUBA1B UBE2M CDCA8 ARG1 PERP AKR1B1 CLPS DLK1 ECT2 GGH ANXA1 PSMD14 ISG15 ERH CLVS1 TOB1 FOXC2 MRPS15
DNAAF10 KLF9 TLCD4 CDC25C CLEC4D HPN COX5A CTRL TGFA MME EXOSC10 PSAT1 GSR DLGAP5 IFIT3 RPP30 RSPH1 PLK4 PLAT DYNLRB1 TFF2 HPS1 PPIB MVK EMC2
RAB5C

Decreased expression (156):
UBE2H, ZIK1, RPL18, MYO7A, RBM10, TMEM71, GSX1, LDHC, SEPSECS, SEZ6L, KAZALD1, ACRV1, UBE2B, P2RX4, ISL1, LRRN1, CDR2L, KLHL27, CYP2F1, COASY, TMEM229B, CAD, MARK4, DAO, STX4,
CCDC86, TUBGCP3, VPS45, SLC12A3, MAPK8IP1, RASIP1, SARS1, GBP4, SALL3, DAP3, HTATSF1, TGS1, WRNIP1, RAP1A, FKBP10, PLPBP, SPINT1, CAMK4, AP2S1, LPP, PCK1, ASH1L, SNRK, ZNF23, BDKRB1,
EBF1, MTIF2, GDF3, PRL, TBC1D24, CYP4B1, PSMB8, CAPZA1, VRK3, PDGFA, ABCD4, EBI3, MOK, ERO1B, SYCE2, ANGPTL2, TBCE, RAB14, CA4, PPT2, RAB3IP, UBE2A, SEPTIN11, GAD2, MAP6,
NRP1, ADGRG1, FBXW7, ELOVL5, POLD4, AHR, POLA2, SH3D19, DCX, HSP90AB1, ST3GAL6, CHUK, CD1D, SART1, DBP, SAP18, ATP5MC1, MEIS3, H1-6, NCF1, PRMT3, ADAM11, SULT1C3, BTK, ZNF362,
GAD1, POSTN, CA14, MBTD1, COCH, HSPA4L, GPD2, MYOD1, SHKBP1, KANK3, IRF8, FRMD5, QSOX1, RPGR, ACTA2, FGF7, MRPL38, GPRASP1, MRC2, RMND1, FLT3LG, WDR5, RCN2, RPS4Y1, PAPSS2,
MRPL55, NFATC2, CSNK2B, ITGA5, GRB10, USP24, NRG3, PELI1, CTCF, BATF, MTMR14, STK11IP, NXF1, RAI1, DEDD, HOXD11, GGNBP2, WIZ, NAA40, MAPK1, PNKD, FASTKD4, THOC3, ENY2, GPR137B,
NOC4L, HCFC1R1, TLX2, DYNLT3, FRMD6, KEAP1
